Gene set: CPC009 A549 6H-BRD-A94570195-10.0
Species: Homo sapiens
Database: Enrichr library LINCS L1000 Chem Pert
Set type: genes differentially expressed after treatment with a drug or compound
Resource: https://clue.io/

Up-regulated or higher (68):
- ABCB6 (ATP binding cassette subfamily B member 6 (LAN blood group))
- ACOX1 (acyl-CoA oxidase 1)
- AKIRIN2-AS1
- AKT3 (AKT serine/threonine kinase 3)
- AMOT (angiomotin)
- AQP4 (aquaporin 4)
- ARHGAP25 (Rho GTPase activating protein 25)
- ASB4 (ankyrin repeat and SOCS box containing 4)
- ATP2B1 (ATPase plasma membrane Ca2+ transporting 1)
- ATP8B4 (ATPase phospholipid transporting 8B4 (putative))
- BABAM2 (BRISC and BRCA1 A complex member 2)
- BAIAP2 (BAR/IMD domain containing adaptor protein 2)
- CACYBP (calcyclin binding protein)
- CALM1 (calmodulin 1)
- CAMKK2 (calcium/calmodulin dependent protein kinase kinase 2)
- CASP6 (caspase 6)
- CHUK (component of inhibitor of nuclear factor kappa B kinase complex)
- CLEC16A (C-type lectin domain containing 16A)
- DDX52 (DExD-box helicase 52)
- DENND3 (DENN domain containing 3)
- DHRS12 (dehydrogenase/reductase 12)
- DHRS2 (dehydrogenase/reductase 2)
- DNAJC22 (DnaJ heat shock protein family (Hsp40) member C22)
- DSN1 (DSN1 component of MIS12 kinetochore complex)
- DYRK1B (dual specificity tyrosine phosphorylation regulated kinase 1B)
- EEF1D (eukaryotic translation elongation factor 1 delta)
- FOXM1 (forkhead box M1)
- GNAI3 (G protein subunit alpha i3)
- GRB10 (growth factor receptor bound protein 10)
- HLF (HLF transcription factor, PAR bZIP family member)
- HTR5A (5-hydroxytryptamine receptor 5A)
- IL27RA (interleukin 27 receptor subunit alpha)
- ITCH (itchy E3 ubiquitin protein ligase)
- KBTBD2 (kelch repeat and BTB domain containing 2)
- KCNJ12 (potassium inwardly rectifying channel subfamily J member 12)
- NPM1 (nucleophosmin 1)
- NQO2 (N-ribosyldihydronicotinamide:quinone dehydrogenase 2)
- NR2F6 (nuclear receptor subfamily 2 group F member 6)
- NRG1 (neuregulin 1)
- ODAD2 (outer dynein arm docking complex subunit 2)
- PLOD2 (procollagen-lysine,2-oxoglutarate 5-dioxygenase 2)
- PLP1 (proteolipid protein 1)
- PLPBP (pyridoxal phosphate binding protein)
- PLXDC1 (plexin domain containing 1)
- PLXNA1 (plexin A1)
- PODXL (podocalyxin like)
- POLR3F (RNA polymerase III subunit F)
- PPP1R17 (protein phosphatase 1 regulatory subunit 17)
- PPP2R3C (protein phosphatase 2 regulatory subunit B''gamma)
- PTMA (prothymosin alpha)
- PTPRF (protein tyrosine phosphatase receptor type F)
- RFX1 (regulatory factor X1)
- RIMS2 (regulating synaptic membrane exocytosis 2)
- SLC11A2 (solute carrier family 11 member 2)
- SLC22A1 (solute carrier family 22 member 1)
- SLC30A10 (solute carrier family 30 member 10)
- SLC38A6 (solute carrier family 38 member 6)
- SLC3A2 (solute carrier family 3 member 2)
- SQLE (squalene epoxidase)
- SRGN (serglycin)
- SSTR3 (somatostatin receptor 3)
- STUB1 (STIP1 homology and U-box containing protein 1)
- TBC1D30 (TBC1 domain family member 30)
- TFDP1 (transcription factor Dp-1)
- ZNF589 (zinc finger protein 589)
- ZSCAN2 (zinc finger and SCAN domain containing 2)
- ZSCAN5A (zinc finger and SCAN domain containing 5A)
- ZXDC (ZXD family zinc finger C)

Down-regulated or lower (12):
CLOCK, TAPBPL, NUP62, CDH6, AGK, TJAP1, SIGLEC8, PTMA, IMPDH1, CNPY2, ALDH6A1, SPICE1
